Organism: Homo sapiens
Source: Harmonizome dataset DeepCoverMOA Drug Mechanisms of Action
Set type: drug perturbation
Association: gene-small molecule associations by differential expression of gene following small molecule perturbation
Measurement: protein expression by mass spectrometry

High expression (98):
TP53I3, TP53, LAMA3, SERPINE1, EPN3, SULF2, ATF3, TCEA3, POLH, FAS, SERPINB5, CES2, MDM2, DDB2, CDCA3, SGO1, DGKA, SMTN, CPA4, SDC4, PPM1D, KANK3, CSRP2, CKAP2, SLC12A4,
RINL, CCN2, E2F7, GVINP1, MARCHF7, LMO7, CDKN1A, TROAP, IKBIP, JUN, EPM2AIP1, ANLN, FDXR, SLC16A6, ZNF503, ADGRG1, CCN1, ELL3, NIPSNAP3A, COQ8A, ENC1, CA2, LAMC2, RRN3, RAET1G,
PDCD4, MIMS2, PHLDB3, APOL2, RASAL1, CDCA5, LAMB3, CMBL, CRLF1, GTSE1, TGM2, ESAM, MAFF, RIN1, ABCB6, PCLAF, RRM2B, GGT1, PML, MACC1, CRISPLD2, RHOD, APOBEC3B, CLSPN, SERPINB1,
SFN, ISG15, RRM2, PIMREG, CKAP2L, TK1, NLRX1, MPZL2, TRIAP1, TPX2, IER5, TP53I11, SLC27A3, ARG2, CRYBG2, PDLIM3, ISYNA1, ANGPTL4, PSTPIP2, LTBP3, EPS8L2, INCENP, DENND3

Low expression (100):
- SLX9 (SLX9 ribosome biogenesis factor)
- RSL1D1 (ribosomal L1 domain containing 1)
- UTP11 (UTP11 small subunit processome component)
- GNL3 (G protein nucleolar 3)
- WDR46 (WD repeat domain 46)
- RPS19BP1 (ribosomal protein S19 binding protein 1)
- FCF1 (FCF1 rRNA-processing protein)
- UTP14A (UTP14A small subunit processome component)
- NSA2 (NSA2 ribosome biogenesis factor)
- RRP36 (ribosomal RNA processing 36)
- DDX56 (DEAD-box helicase 56)
- TPGS1 (tubulin polyglutamylase complex subunit 1)
- CCDC59 (coiled-coil domain containing 59)
- SLC19A1 (solute carrier family 19 member 1)
- SURF6 (surfeit 6)
- UTP6 (UTP6 small subunit processome component)
- PDCD11 (programmed cell death 11)
- CCDC137 (coiled-coil domain containing 137)
- RPF1 (ribosome production factor 1 homolog)
- PSRC1 (proline and serine rich coiled-coil 1)
- DCAF13 (DDB1 and CUL4 associated factor 13)
- RHEB (Ras homolog, mTORC1 binding)
- SAPCD2 (suppressor APC domain containing 2)
- KDM4B (lysine demethylase 4B)
- ARL5B (ARF like GTPase 5B)
- RPL7L1 (ribosomal protein L7 like 1)
- UTP18 (UTP18 small subunit processome component)
- PUM3 (pumilio RNA binding family member 3)
- NOP53 (NOP53 ribosome biogenesis factor)
- RXRG (retinoid X receptor gamma)
- DDX52 (DExD-box helicase 52)
- RAB38 (RAB38, member RAS oncogene family)
- RPUSD1 (RNA pseudouridine synthase domain containing 1)
- CDT1 (chromatin licensing and DNA replication factor 1)
- DDX27 (DEAD-box helicase 27)
- BMS1 (BMS1 ribosome biogenesis factor)
- BYSL (bystin like)
- RIOK2 (RIO kinase 2)
- DDX24 (DEAD-box helicase 24)
- NOL7 (nucleolar protein 7)
- RBM19 (RNA binding motif protein 19)
- ZNF142 (zinc finger protein 142)
- UTP20 (UTP20 small subunit processome component)
- HMGCR (3-hydroxy-3-methylglutaryl-CoA reductase)
- DDX49 (DEAD-box helicase 49)
- GLI4 (GLI family zinc finger 4)
- MYBBP1A (MYB binding protein 1a)
- BRIX1 (biogenesis of ribosomes BRX1)
- ZCCHC9 (zinc finger CCHC-type containing 9)
- KMT5A (lysine methyltransferase 5A)
- AXIN1 (axin 1)
- SKI (SKI proto-oncogene)
- G2E3 (G2/M-phase specific E3 ubiquitin protein ligase)
- SCD (stearoyl-CoA desaturase)
- PNO1 (partner of NOB1 homolog)
- GIN1 (gypsy retrotransposon integrase 1)
- SLC7A11 (solute carrier family 7 member 11)
- RRP7A (ribosomal RNA processing 7 homolog A)
- FSAF1 (40S small subunit processome assembly factor 1)
- TNFRSF6B (TNF receptor superfamily member 6b)
- NOL6 (nucleolar protein 6)
- WDR74 (WD repeat domain 74)
- DNTTIP2 (deoxynucleotidyltransferase terminal interacting protein 2)
- TSR3 (TSR3 ribosome maturation factor)
- CCDC170 (coiled-coil domain containing 170)
- ISG20L2 (interferon stimulated exonuclease gene 20 like 2)
- LTV1 (LTV1 ribosome biogenesis factor)
- RAB20 (RAB20, member RAS oncogene family)
- EREG (epiregulin)
- NOP14 (NOP14 nucleolar protein)
- ARHGAP39 (Rho GTPase activating protein 39)
- CHCHD4 (coiled-coil-helix-coiled-coil-helix domain containing 4)
- NIFK (nucleolar protein interacting with the FHA domain of MKI67)
- FAM117B (family with sequence similarity 117 member B)
- RBM28 (RNA binding motif protein 28)
- EBNA1BP2 (EBNA1 binding protein 2)
- HDAC4 (histone deacetylase 4)
- RBM34 (RNA binding motif protein 34)
- RRP12 (ribosomal RNA processing 12 homolog)
- NECTIN3 (nectin cell adhesion molecule 3)
- RNF166 (ring finger protein 166)
- SREBF1 (sterol regulatory element binding transcription factor 1)
- RTN4R (reticulon 4 receptor)
- ARFRP1 (ARF related protein 1)
- RXRA (retinoid X receptor alpha)
- RCL1 (RNA terminal phosphate cyclase like 1)
- EDF1 (endothelial differentiation related factor 1)
- NOC4L (nucleolar complex associated 4 homolog)
- MCRIP2 (MAPK regulated corepressor interacting protein 2)
- NOP16 (NOP16 nucleolar protein)
- CMIP (c-Maf inducing protein)
- ZNF580 (zinc finger protein 580)
- ID1 (inhibitor of DNA binding 1)
- LMO4 (LIM domain only 4)
- KCTD5 (potassium channel tetramerization domain containing 5)
- TMEM129 (transmembrane protein 129, E3 ubiquitin ligase)
- PWWP3A (PWWP domain containing 3A, DNA repair factor)
- HMGCS1 (3-hydroxy-3-methylglutaryl-CoA synthase 1)
- H1-3 (H1.3 linker histone, cluster member)
- NKIRAS1 (NFKB inhibitor interacting Ras like 1)

Gene list: Mycophenolic acid
Link: https://pubchem.ncbi.nlm.nih.gov/compound/446541
